GSE133683 1 V 0 DOXORUBICIN MOUSE
Mus musculus, Enrichr library RummaGEO DrugPerturbations 2025

Study: GSE133683
Set type: genes differentially expressed after treatment with a drug or compound
Resource: https://rummageo.com/

Up-regulated or higher (1294):
Nol7, Nsmce4a, Dtwd1, Pex5l, Cnep1r1, Etfa, Rpl10, Rap1b, Npw, Cdk5rap3, Tefm, Tor2a, Itgb1bp1, Rbbp4, S100a10, Ap4b1, Sf3a3, Tmem68, Ormdl3, Immp1l, Ddx47, Mob4, Crcp, Rbx1, Rgl2,
Tusc3, Cops9, Pex19, Rps10, Arfgap2, Coa6, Trappc4, Ensa, Aph1a, Alkbh7, Fgfbp3, Naa35, Gnpat, Ubr7, Cops7a, Selenos, Hadhb, Uqcc2, Rps5, Ttc5, Pno1, Bnip2, Psmc2, Pdcd10, Sdhc,
Mageh1, Arpc5, H3-3A, Bloc1s6, Foxred1, Dph3, Snrpd2, Ppib, Rps29, Kctd2, Rcc1l, Psmb4, Dcun1d5, Tacr1, Spop, Kctd17, Ndufb3, Zc3h11a, Elp5, Gtf2b, Ncaph2, Tomm7, Zfp703, Mphosph6, Myl6,
Crtc2, Gdi2, Cox4i1, Kdelr1, Pnp, Sumf2, Rpl23a, Mrpl20, Trappc6a, Rnf149, B4gat1, Urod, Vps36, Snrpb, Tgds, Atf1, Rab40c, Cct3, Zcchc10, Prdx1, Rfxap, Mpp1, Pip4p1, Trnau1ap, Brms1,
Vta1, Guca1a, Eif3i, Itpa, Map2k3, Crem, Plpp2, Gcdh, Dnajb2, Derl1, Pfdn2, Rps20, Serf2, Rpl7, Fbxl15, Tbrg1, Rbm7, Capza2, Park7, Dnal4, Lyrm2, Ssr4, Abhd17a, Dld, Cox7b,
Lrrc42, Tjap1, Arpc2, Exo5, Atp6ap1, Svbp, Nfs1, Cox7c, Zdhhc7, Pdcl3, Wsb1, Pdhb, Ndufb9, Plscr3, Polr2e, Rab11a, Ociad2, Mrpl10, Sec11a, Bloc1s1, Drap1, Poglut1, Mzt1, Ociad1, Unc50,
Clta, Asdurf, Ap1s1, Mppe1, Cisd2, Psmd2, Alg5, Lamtor1, Atf5, Cox19, Magohb, Krcc1, Nubp2, Nup37, Timm44, Vps29, Sarnp, Bcas2, Cox8a, Yipf5, Adi1, Acp5, Atg4b, Chmp6, Hmox2,
Suclg1, Rundc1, Eef1b2, Rex1bd, Spcs2, Nfkbib, Zfp593, Tspan14, Rab12, Pabir2, Vkorc1, Rxrb, Hes6, Stx4a, Pdrg1, Cops4, Gtpbp3, Oard1, Prmt1, Commd8, Psma5, Ndufaf8, Thyn1, Fkbp8, Psma6,
Ctdsp1, Armc1, Rcl1, Uqcrc2, Mapk3, H3-3B, Txnl1, Btbd19, Ttc33, Raly, Uqcr10, Mbd3, Atf6b, Rps14, Maf1, Eif3e, Tbc1d10a, Rpl22l1, Dctn3, Fmc1, Scamp1, Tmed1, Pdha1, Sumo1, Cops8,
Hnrnpa1, Arpc1a, Dctn2, Mrps28, Borcs7, Pdcd2l, Htatip2, Nosip, Trappc2l, Cd63, Ndufa2, Nr2c2ap, Pef1, Tmed10, Srd5a3, Cnbp, Cetn3, Pigp, Eif3m, Gde1, Tm9sf2, Slc35a4, Ppcs, Oxct1, Senp3,
Polr2k, Smim26, Utp3, Fastk, Zfyve21, Mrpl16, Osgep, Wrnip1, Bet1l, Tm9sf1, Psmg2, Cox14, Cdk9, Adprs, Ufd1, Pdcd7, Prkag1, Pitpnb, Cdc42, Slc7a6os, Cope, Sec22b, Psmb9, Rps16, Acat1,
Cdc37, Cops2, Nubp1, Chmp2b, Rps21, Ndufc2, Glrx3, Trappc6b, Aup1, Ndufb1, Nagk, Rbms2, Leprotl1, Ap1m1, Tspan31, Aga, Brk1, Cdc26, Sypl1, Gga1, Dap, Mvb12a, Atp6v1c1, Coro1b, Bag5,
Lcmt2, Sap30bp, Elof1, Glt8d1, Srp68, Dbnl, Ddx23, Slc25a17, Rtcb, Erp29, Haus5, Lancl1, Nle1, Antkmt, Nip7, Adprm, Stoml2, Dhrs7, Ostn, Smim15, Ptpmt1, Srp19, Pin1, Anapc4, Uqcrq,
Hmgcl, Rack1, Chmp1a, Ghdc, Nap1l4, Fbxl6, Smndc1, Ciao2a, Glo1, Zfp598, Czib, Polr2d, Ngrn, Ndufb6, Hax1, Arfip1, Cndp2, Eif1b, Gps1, Actr3, Mrpl53, Pnkd, Ccnl2, Nit2, H2az1,
Prxl2b, Psmd12, Zdhhc24, Zmat2, Ndufaf3, Psmd14, Rdh14, Metap2, Prkar1a, Eif4h, Hprt1, Psmc6, Gtf2a2, Eif4ebp2, Mcrip1, Acot13, Echs1, Ogg1, Dnpep, Hmgn5, Tmem256, Mrps27, Casp6, Rpl24, Tcirg1,
Vamp2, Cct8, Smim30, Riok2, Rbm3, Arl8a, Csnk1g2, Trappc5, Zfp385a, Slc35b1, Lrrc47, Mrpl33, Sccpdh, Arpc1b, Acot9, Josd1, Tmem161a, Rab21, Spcs1, Npm3, Umad1, Rwdd1, Cant1, Med31, Srp14,
Glod4, Ufm1, Coq3, Tbcb, Skic8, Nsfl1c, Ciapin1, Mtch1, Akt1s1, Tmem219, Prrg2, Lsm10, Gfus, Atp6ap2, Snrpd3, Wdr73, Spsb3, Mospd3, Noazfp, Usf2, Tomm22, Samd10, Tmem120a, Bud31, Hnrnpa0,
Taf13, Mpc2, Kansl2, Sh3bp5l, Gtf2f2, Stk11, Slc25a5, Ascc1, Sumo3, Nmt1, Siva1, Psmd7, Rnf10, Arl1, Ak6, Atp5po, Sod1, Mrpl50, Abcb8, Hnrnpul2, Ddx41, Znhit6, Polr1c, Psma2, Nudt1,
Btf3, Slc1a5, Hnrnpdl, Sec13, Psmb3, Tlnrd1, Rrp36, Cox6a1, Tmem242, Rnaseh1, Cwc15, Cd82, Tpgs1, Ndufa1, Zfp212, Rab5c, Med28, Rbm18, Fundc1, Tradd, Aasdhppt, Mcrs1, Fuca2, Tmem109, Triap1,
Ggnbp2, Map4k1, Chtop, Gnb2, Ndufa7, Tmem234, Txn2, Tent2, Ormdl2, Alg1, Sf3b5, Rpl26, Frmd8, Txndc15, Tbc1d13, Supt4a, Snx6, Ncln, H2aj, Txn1, Ppp6c, Crtap, Pomp, Glmn, Cript,
Rpl30, Polr2c, Arpc3, Irak1bp1, Ramac, Psmc5, Psmc3, Cox11, Ptgr3, Pole4, Mtx2, Suds3, Cyb561, Psmd3, Manbal, Slc30a6, Rhot2, Whr1, Sdr39u1, Rpl6, Rnh1, Thoc6, Slc39a7, Ndufc1, Psrc1,
Ap3m1, Ccdc43, Bloc1s4, Cisd1, Med9, Slc25a4, Slc37a4, Tspo, Cmc1, Micos10, Dnajc24, Rnf7, Hsbp1, Pfdn4, Ccdc61, Cd9, Arfip2, Tiprl, Ptpa, Chchd2, Tnfrsf1a, Mtch2, Jtb, Rassf1, Ciao2b,
Bcap29, Sh2b1, Timm8a1, Get3, Pcbd2, Psmd13, Cib1, Ebna1bp2, Mul1, Timm22, Cops7b, Rps3, Ccdc97, Taf11, Atp6v1h, Acaa2, Pgrmc2, Psmg1, Wdr45b, Gtf2h4, Akr1a1, Cxxc1, Nxt1, Becn1, Gng10,
Polr3c, Oser1, Ddx18, Mesd, Bcl10, Unc119b, Fbxw9, Chchd6, Ppie, Myd88, Ndufs7, Mydgf, Sh3bgrl, Rps15a, Dffa, Rab1b, Mrpl30, Ssbp4, Gnb1, Selenot, Ppia, Tbc1d15, Ublcp1, Atp5f1a, Rap1a,
Thoc7, Mrpl14, Snx17, Grk6, Ier2, Carhsp1, Atp5f1b, Nars1, Ppp1ca, Mettl9, Mrpl27, Vamp3, Gatd1, Ptcd2, Rdm1, Mettl21a, Cdc16, Rpl35a, Pwp1, Ptrhd1, Atg13, Rpl32, Timm13, Cct7, Drg1,
Mcfd2, Aamp, Ndufaf7, Creb3, Hspbp1, Stard7, Prpf19, Ercc3, Ube2l6, Phlda3, Ube2e3, Hddc2, Pex11b, Emp2, Klhdc2, Akip1, Rab11b, Pdcd6, Ptdss2, Morf4l1, Vdac2, Zdhhc16, Cmtm6, Tm2d1, Capzb,
Eif3h, Ehmt2, Ctdnep1, Nelfb, Ngdn, Gmpr2, Nme3, Pdzd11, Ist1, Mpst, Tmem208, Cops5, Sugt1, Dmac2l, Prpf38a, Lzic, Cox7a2, C1galt1c1, Npepl1, Gna11, Dpf2, Rsl1d1, Fus, Thap11, Chlsn,
Rnf5, Rps27a, Homer3, Fam98b, Anapc2, Tmem50a, Rtf2, Ndfip1, Rnaseh2c, Mrpl36, Ssr2, Zwint, Snx1, Nsmce1, Hint1, Atp5mf, Ccz1, Gsk3a, Timcc, Abracl, Mrpl52, Actr10, Erp44, Psmd6, Rpl34,
Aimp1, Lztr1, Psmd10, Brix1, Oaz1, Sdhb, Cfap298, Ilf2, Rps4x, Edc3, Rab1a, Tomm40l, Hspa14, Atp5pb, Capg, Dohh, Lage3, Cbr3, Fam174a, Chchd3, Mrps11, Pop4, Ccdc51, Ppt2, Dolk,
Pebp1, Mmadhc, Snx12, Mrps33, Emc8, Rpl12, Pycr2, Rbms1, Vma12, Ccdc59, Dync2i2, Fdx2, Dus3l, Rbmx2, Dhps, Ndufa8, Wdr4, Dazap2, Tmem106c, Ube2i, Sri, RNASET2, Mrpl21, Cfl2, Mpdu1,
Def8, Cmpk1, Rab18, Bzw2, Ufc1, Ncbp2, Prdx3, fh, Rpl18, Dpm3, Mrps26, Commd7, Ap3s2, Cdk5, Actr6, Gyg1, Ndufb8, Dnajc8, Ift20, Snrpg, Tmem70, Golga7, Zfand6, Nus1, Pcmt1,
Cutc, Cct5, Sco2, Grpel1, S100a11, Dnajc7, Emc3, Mien1, Leprot, Sft2d1, Slc26a1, Med21, Bap1, Lamtor3, Srsf2, Slc31a1, Polm, Vhl, Rsrp1, Emc4, Lrrc57, Pih1d1, Cetn2, Sdha, Rpl3,
Chchd1, Coq2, Yars2, Maea, P3h4, Bpgm, Hars2, Sdhd, Qars1, Lamtor4, Prnp, Ube2z, Cybc1, Nudt16l1, Nedd8, Cep20, Spg21, Eif2b2, Atox1, Tvp23b, Ube2b, Oaz2, Chmp7, Mrps7, Wdr45,
Tmem59, Smu1, Cept1, Sbds, C1d, Ogfod2, S100a13, Vapb, Slc35a1, Ddx28, Emd, Tmem11, Rpl22, Rer1, Rab5if, Ube2g2, Mrpl2, Prdx4, Ttc1, Tpd52l2, Ghitm, Pex16, Prmt2, Katnbl1, Klhdc3,
Fcf1, Arhgef1, Esd, Ndufb5, Casp3, Zfp513, Bcat2, Cyb561d2, Pycr3, Hdac1, Crlf2, Apex1, Rraga, Efhd2, Gpx4, Tmem9, Rheb, Ndufs4, Phpt1, Cnpy2, Dctn6, Znhit3, Mif4gd, Psmb1, Ints11,
Ube2a, Hgh1, Nudt18, Coq9, Gss, Fnta, Dda1, Sf3b4, Pcbp2, Atp6v1f, Abhd8, Ndufs3, Bcap31, Bet1, Nr2f6, Gid8, Commd3, Rpusd4, Mrpl12, Ndufs1, Mtg1, Pgd, Anapc13, Lemd2, Emc10,
Cfl1, Arf1, Romo1, Ywhae, Atn1, Mcts1, Laptm4a, Sar1b, Samm50, Aggf1, Stx12, Mrps18c, Polr2m, Arfrp1, Vdac3, Emc6, Pja1, Rpl13a, Rab34, Tmem230, Rtca, Cacfd1, Sptssa, Tsnax, Tmem86a,
Yipf4, Map3k10, Rnf14, C1qtnf6, Retreg3, Guk1, Cops3, Psmb10, IFI27L2, Dera, Smdt1, Cnpy4, Commd2, Tkfc, M6pr, Apool, Htra2, Ssna1, Ykt6, Stk25, Slc25a3, Cct4, Gtf2h5, Jagn1, Uck1,
Nelfe, Arln, Bloc1s2, Rab2a, Derl2, Rpl11, Rhod, Timm21, Aifm1, Dap3, Bod1, Micos13, Bud23, Spryd7, Rragc, Txndc9, Rchy1, Apeh, Eif4a1, Mrpl37, Gnpnat1, Sptlc1, Bola1, Adrm1, Cers5,
Tmbim4, Mdh1, Atp5pf, Rps17, Lgals9, Ddx52, Tfam, Wdr53, Mcat, Rab4b, Sucla2, Smyd2, Chmp5, Cyc1, Mrpl22, Prkra, Ccnk, Ten1, Vps26c, Mpzl1, Bad, Pgrmc1, Ergic3, Ube2q1, Utp11,
Gtpbp2, Emc7, Selenok, Sf3b6, Mad2l1bp, Tor1a, Capn10, Aurkaip1, Tsr3, Prpsap2, Ddx49, Ift52, Rpl9, Mat2b, Nudcd2, Gpn3, Rpl27, Dcaf12, Ndufa9, Fundc2, Naca, Tmx2, Hsd17b11, Ppme1, Pithd1,
Tmed3, Gcsh, Wtip, Sac3d1, Mrpl3, Dcaf15, Dcps, Trappc1, Vamp4, Lsm14a, Tnfaip8, Tbca, Cryzl1, Tomm5, Fam216a, Ei24, Actr1b, Naa20, Tardbp, Tmsb4x, Wdr55, Mdh2, Nob1, Trpc4ap, Paip2,
Bbc3, Mkrn1, Sdcbp, Nans, Arl6ip5, Psme2, Eny2, Tubb2a, Nr1h2, Clic1, Spg7, Ntpcr, Cebpzos, Txndc12, Pcgf1, Vps25, Tmx1, Acp1, Get4, Trappc3, Ing1, Yipf1, Rpp14, Anapc7, Ccnq,
Chfr, Nucleolin, Tmem222, Rita1, Stard5, Rnf121, Mlf2, Ing4, Copz1, Ppp2cb, Slc35a2, Psma7, Arl6ip4, Micu2, Cdc123, Eml2, Med11, Cd320, Mrps16, Hagh, Ndufa6, Rps19, Ipp, Eci2, Tmed9,
Actl6a, Chmp3, Tmem128, Gstk1, Sumf1, Atpaf1, Ppp3r1, Lsm5, Smap2, Tmem38b, Med6, Cherp, Trappc2, Srp9, Psma4, Mrpl9, Sdf2, Ctsz, Rab28, Eif2b1, Ctbp1, Rps9, Tspan3, Necap2, Tmem258,
Chrac1, Psmg4, Stard3nl, Dynll2, C1qtnf12, Srsf3, Hsd17b12, Lcmt1, Rpl13, Rpl36, Crebzf, Ndufs2, Tsen54, Lta4h, Uxs1, Sar1a, Tarbp2, Mitd1, Med7, Sub1, Lamtor5, Tbc1d20, Strap, Ubl4a, Hexim1,
Ankra2, Slc35c1, Acad8, Adh5, Dnaaf10, Imp3, Dpp7, Rpa3, Rbbp7, Saraf, Fance, Arf4, Ssbp1, Eif2s2, Apmap, Jkamp, Cops6, Fbxo4, Hmg20b, Scoc, Anxa4, Rhoa, Mtln, Vps16, Nme4,
Exosc9, Denr, Eif5, Acads, Rcn2, Map2k1, Slc71a2, Psmb7, Psmd8, Gtpbp6, Cnot8, Ywhaq, Ccm2, Atp6v0e, Ost4, Atg101, Commd4, Arhgdia, Abhd11, Eef1akmt1, Rab44, Ubald2, Arl6ip1, Ndufa11, Polr3k,
Npc2, Rab24, Cdkn2d, Elp2, Keap1, Cldnd1, Cryz, Smim7, Dnttip1, Psmc1, Atp5mc3, Tceal8, Pak1ip1, Ndufb11, Stap2, Mfsd11, Dusp12, Scp2, Usp21, Acadvl, Cttn, Grb2, Pde6d, Blvra, Eed,
Nkx3-1, Sdhaf4, Commd5, Erg28, Atp5f1c, Urm1, Isca2, Uqcrfs1, Vbp1, Ap2m1, Foxo4, Tpp1, Timm8b, Bin3, Cdpf1, Ywhab, Spns1, Chmp4b, Tmed4, Psmb5, Ier3ip1, Gng11, Gskip, Rps18, Comt,
Snx5, Gemin7, Ddx1, Coxfa4, Gabarapl2, RABL2B, Yipf3, Hira, Polr2g, Qdpr, Rbck1, Asb6, Mrps14, Eloc, Rpl39, Ilk, Vti1b, Pes1, Atp5mj, Rps27l, Bri3, Selenof, Calm2, Pcbp1, Mrps24,
Atg5, Tmem183a, Med30, Sdf4, Trpt1, Nhej1, Atp5f1e, Hacd2, Rpl4, Psma1, Commd1, Atxn10, Dnaja2, Rps25, Stxbp2, Sirt6, Ndufs8, Rab7, Ctsh

Down-regulated or lower (99):
- Ccr9 (C-C motif chemokine receptor 9)
- Acp4 (acid phosphatase 4)
- Adgrl3 (adhesion G protein-coupled receptor L3)
- Aff2 (AF4/FMR2 family, member 2)
- Agap1 (ArfGAP with GTPase domain, ankyrin repeat and PH domain 1)
- Ahnak (AHNAK nucleoprotein)
- Akap9 (A kinase anchor protein 9)
- Amn1 (antagonist of mitotic exit network 1)
- Angptl3 (angiopoietin-like 3)
- Angptl7 (angiopoietin-like 7)
- Asdurf (Asnsd1 upstream reading frame)
- Atg2b (autophagy related 2B)
- Baz2b (bromodomain adjacent to zinc finger domain, 2B)
- Birc6 (baculoviral IAP repeat-containing 6)
- Bmpr2 (bone morphogenetic protein receptor type 2)
- Bptf (bromodomain PHD finger transcription factor)
- Brwd1 (bromodomain and WD repeat domain containing 1)
- Cep295nl (CEP295 N-terminal like)
- Cep350 (centrosomal protein 350)
- Chrna2 (cholinergic receptor nicotinic alpha 2 subunit)
- Cnga3 (cyclic nucleotide gated channel alpha 3)
- Col10a1 (collagen, type X, alpha 1)
- Crebbp (CREB binding protein)
- Cryba1 (crystallin, beta A1)
- Dicer1 (dicer 1, ribonuclease type III)
- Dync1h1 (dynein cytoplasmic 1 heavy chain 1)
- Epb42 (erythrocyte membrane protein band 4.2)
- Fam193a (family with sequence homology 193, member A)
- Fat1 (FAT atypical cadherin 1)
- Fgd4 (FYVE, RhoGEF and PH domain containing 4)
- Fryl (FRY like transcription coactivator)
- Gpr151 (G protein-coupled receptor 151)
- Gpr21 (G protein-coupled receptor 21)
- Gpr22 (G protein-coupled receptor 22)
- Grk1 (G protein-coupled receptor kinase 1)
- H1f4 (H1.4 linker histone, cluster member)
- H2ac20 (H2A clustered histone 20)
- H3c13 (H3 clustered histone 13)
- Hectd4 (HECT domain E3 ubiquitin protein ligase 4)
- Helz (helicase with zinc finger domain)
- Herc1 (HECT and RLD domain containing E3 ubiquitin protein ligase family member 1)
- Herc2 (HECT and RLD domain containing E3 ubiquitin protein ligase 2)
- Ifnk (interferon kappa)
- Ino80d (INO80 complex subunit D)
- Insyn2a (inhibitory synaptic factor 2A)
- Insyn2b (inhibitory synaptic factor family member 2B)
- Kcnab1 (potassium voltage-gated channel, shaker-related subfamily, beta member 1)
- Kmt2a (lysine (K)-specific methyltransferase 2A)
- Kmt2c (lysine (K)-specific methyltransferase 2C)
- Lhcgr (luteinizing hormone/choriogonadotropin receptor)
- Lrp2 (low density lipoprotein receptor-related protein 2)
- Lrrc58 (leucine rich repeat containing 58)
- Lrrtm2 (leucine rich repeat transmembrane neuronal 2)
- Macf1 (microtubule-actin crosslinking factor 1)
- Mcmdc2 (minichromosome maintenance domain containing 2)
- Mmp21 (matrix metallopeptidase 21)
- Ms4a12 (membrane-spanning 4-domains, subfamily A, member 12)
- Myo10 (myosin X)
- Myo9a (myosin IXa)
- Nbea (neurobeachin)
- Ncoa3 (nuclear receptor coactivator 3)
- Nf1 (neurofibromin 1)
- Nsd1 (nuclear receptor-binding SET-domain protein 1)
- Ooep (oocyte expressed protein)
- Or10g6 (olfactory receptor family 10 subfamily G member 6)
- Or51i2 (olfactory receptor family 51 subfamily I member 2)
- Or52w1 (olfactory receptor family 52 subfamily W member 1)
- Pde6c (phosphodiesterase 6C, cGMP specific, cone, alpha prime)
- Pikfyve (phosphoinositide kinase, FYVE type zinc finger containing)
- Prdm11 (PR domain containing 11)
- Prr14l (proline rich 14-like)
- Rag2 (recombination activating gene 2)
- Ralgapa2 (Ral GTPase activating protein, alpha subunit 2 (catalytic))
- Ranbp3l (RAN binding protein 3-like)
- Rapgef2 (Rap guanine nucleotide exchange factor (GEF) 2)
- Rc3h1 (RING CCCH (C3H) domains 1)
- Slc10a1 (solute carrier family 10 (sodium/bile acid cotransporter family), member 1)
- Slc6a20b (solute carrier family 6 (neurotransmitter transporter), member 20B)
- Slc6a4 (solute carrier family 6 (neurotransmitter transporter, serotonin), member 4)
- Snrpa (small nuclear ribonucleoprotein polypeptide A)
- Taok1 (TAO kinase 1)
- Tbck (TBC1 domain containing kinase)
- Tcf20 (transcription factor 20)
- Tet2 (tet methylcytosine dioxygenase 2)
- Thada (thyroid adenoma associated)
- Tmcc1 (transmembrane and coiled coil domains 1)
- Tmem253 (transmembrane protein 253)
- Tmem72 (transmembrane protein 72)
- Tnrc6b (trinucleotide repeat containing 6b)
- Trim17 (tripartite motif-containing 17)
- Trrap (transformation/transcription domain-associated protein)
- Ubr4 (ubiquitin protein ligase E3 component n-recognin 4)
- Utrn (utrophin)
- Vps13b (vacuolar protein sorting 13B)
- Vps13d (vacuolar protein sorting 13D)
- Vrk1 (vaccinia related kinase 1)
- Vsx2 (visual system homeobox 2)
- Wdfy3 (WD repeat and FYVE domain containing 3)
- Zkscan1 (zinc finger with KRAB and SCAN domains 1)
